# Liver RNA M27 Module (White) PMID26900923

Organism: Homo sapiens
Source: Enrichr library HDSigDB Human 2021
Set type: gene signatures collected for Huntington's disease research
Resource: https://www.hdinhd.org/

Genes (199):
SLC10A2, STAT3, ITIH3, TMEM176A, RBP1, VTN, GRN, CFH, BBS9, LITAF, ANG, ORM2, CYB561, CXCL2, C4BPA, CD302, C1S, CPNE8, IL1R2, SEL1L3, SLC3A1, AHSG, TCIRG1, AIG1, IL13RA1,
C9, FGL1, TFR2, SPINK1, FNDC3B, APOL3, SLC39A1, COMT, IFI27, SEPTIN5, IFI27L2, BMPER, JAK3, IRF9, B3GALT1, IFITM2, DZIP3, HPR, SPATA46, FAM3C, S100A9, CD177, BBS12, CXCL3, IFT122,
HUNK, SERPINF2, AMBP, DPP7, PPP4R4, LRG1, SERPING1, SMPD3, SAA1, ST3GAL1, HABP2, TFF3, CHI3L1, FGFR1, APOL2, MT2A, SEBOX, VCAN, ST3GAL3, ITIH1, FAM25G, ALPK1, WFDC21P, HAUS8, H6PD,
CRYBB3, SBNO2, HP, CXCR1, TACC2, TTC39A, FAM25C, PSEN1, MUSTN1, SCN8A, PLG, APOL4, LSM6, TF, ASNS, HPX, APCS, QSOX1, NR2C1, FOSL2, STEAP4, SLC13A5, IRAK4, CPN2, SCARA5,
CPB2, SLC37A1, CXCR2, ITIH4, C4A, MMP8, NOS1AP, AK7, ENHO, RETNLB, UAP1L1, PLSCR1, SLFN12, SAA4, GALNS, IFITM1, TMEM176B, RNASE4, CLU, ATP11A, PRTN3, SAA2, CHIA, OAS1, CFI,
SLC41A2, SERPINA3, C2, IFITM3, PRG4, SERPINA1, C3, SERPIND1, NFASC, C1R, NFKBIZ, C4B_2, ISYNA1, DNAJC12, SERPINA10, FAM25A, CYP3A5, FMN2, ANK2, CYP3A43, COBL, CMTM6, C5, MX1, BTG2,
LCN2, APOL1, C8A, MX2, IL17RA, MT1X, CYP21A2, F9, GRM8, IL36G, S100A8, EGFR, C4B, LYSMD2, ORM1, SYNE4, DNAI1, CYP21A1P, IL1RN, SAA3P, OSBPL9, PRDX4, C8B, SOCS3, PLXNB1,
TNFSF12-TNFSF13, LBP, SLFN12L, FGA, HRG, TPM1, PDIA5, FGB, KNG1, CHRM3, FGG, IFI27L1, SKAP2, CP, FAS, SNX10, CXCL1, TNFSF12, FABP12, SERPINA11, TM4SF4, CFB, SLC27A5, REEP5

Study: PMID:26900923
